Lapatinib
Homo sapiens, Enrichr library LINCS L1000 Chem Pert Consensus Sigs

Set type: genes differentially expressed after treatment with a drug or compound
Resource: https://maayanlab.cloud/sigcom-lincs/#/Download

Up-regulated or higher (244):
ACAT2, ACSL1, ADCY1, ALDH5A1, ALDH9A1, ALDOC, AMDHD2, AP1S2, APEX1, APOD, AQP3, ASRGL1, ASS1, ATAD2, ATP5MC2, BARD1, BBOX1, BCAT1, BPHL, BRCA1, BRIP1, C1RL, C2CD5, CCNA2, CCNE2,
CD200, CDC45, CDH2, CDK14, CDKN1B, CDKN2C, CEACAM5, CENPU, CETN2, CFB, CFD, CHL1, CHP1, CLEC11A, CNN3, CNPY3, COCH, COMT, COPS7A, CRYBG1, CST3, CSTA, CTSH, CXCL1, CXCL14,
CYP4B1, CYP51A1, DBI, DDIT4, DHCR24, DHCR7, DHFR, DIO1, DIPK1A, DLD, DPYD, DRC8, DSN1, EBP, ELF3, ELOVL6, ENO2, ENPEP, ERG28, FABP1, FADS1, FADS2, FANCI, FAR2, FASN,
FDFT1, FDPS, GABRP, GATM, GGCT, GINS1, GLUL, GMNN, GPNMB, GPX4, GRB7, GSTA1, HADH, HAUS4, HERC6, HMGCR, HMGCS1, HNMT, HOXC6, HS2ST1, HSD17B7, IDH1, IDH2, IDI1, IFI44,
IFI44L, IFIT1, IFIT3, IGFBP2, IGFBP5, INSIG1, IRF9, KBTBD11, KCNN2, KCTD12, KCTD3, KLHDC2, KRT13, KRT15, LDLR, LMNB1, LMO2, LRIG1, LRP4, LSM5, LSS, LYRM2, LYZ, M6PR, MACROD1,
MAFB, MATN2, MCM3, MCM6, MELK, MGP, MPC1, MSMO1, MSRB1, MX1, MX2, MYB, MYO5C, NDRG2, NFIB, NME4, NMI, NQO1, NREP, NRN1, NSDHL, NSMCE4A, NUCKS1, NUPR1, NXT2,
OAS1, OAS3, OIP5, OSBPL8, OXA1L, PARP2, PATZ1, PBLD, PBX1, PCK2, PCLAF, PCYT2, PDCD4, PDGFA, PELI2, PGAP3, PGD, PHGDH, PIK3C2B, PIPOX, PIR, PLAAT3, PLAC8, PLCB1, PLGRKT,
PLSCR4, PNMA2, PNPLA3, POLE2, PPM1H, PRDX3, PRIM1, PSPH, PTPRZ1, RAB27A, RAD51AP1, RAPGEF5, RAPGEFL1, RASSF4, RBM3, RNASE2, RNASET2, RNF128, RNF130, RXYLT1, SC5D, SCD, SCML1, SCPEP1, SCYL3,
SEPHS1, SERPINF1, SHMT1, SLC11A2, SLC24A3, SLC25A1, SLC27A2, SLC2A4RG, SLC7A11, SLCO4C1, SMCO4, SPARC, SPC25, SPON2, SQLE, SREBF2, SULT1E1, SYBU, SYNE2, TBC1D31, TBL1XR1, TCN1, TF, TGFBR3, THAP11,
TM7SF2, TMT1A, TMX4, TNFSF10, TOP2A, TRIB3, TRIM2, TSPAN8, TUBA1A, USP1, USP18, VAV3, WWOX, XBP1, XPOT, ZBTB18, ZHX2, ZNF107, ZNF32

Down-regulated or lower (245):
ABCG1, ACKR1, ACOT9, ACTC1, ACTG2, ADAM19, ADGRE5, ADIRF, AHSA1, AK1, ALDOA, AMIGO2, AMPD2, ANXA3, AOX1, AREG, AXL, BAG3, BMP2, BRD4, BSG, BTBD3, BTG2, BTG3, C1QA,
CA2, CAB39, CADM1, CAMP, CAP1, CAV1, CAVIN1, CCDC86, CCND1, CCNE1, CCT7, CD40, CD44, CD55, CD59, CDA, CDC20, CDC37, CDKN1A, CDR2L, CEMIP2, CGA, CHERP, CHGB, CHI3L1,
CKS2, CLDN10, COL2A1, COL4A1, COL4A2, COL4A5, COL4A6, COMP, CREM, CRISP3, CRISPLD2, CSGALNACT1, CSNK1D, CSNK1E, CSRP1, CTSV, CTSZ, CXCL13, DEFA4, DFFA, DHRS2, DLC1, DLK1, DNAJA3, DRAP1,
DSP, DUSP2, DUSP4, DUSP5, DUSP6, EFNB2, EGR1, EGR2, EGR3, EIF3B, EIF5A, ELF4, ELL2, ENG, EPCAM, EPHA2, ETS1, EXT1, F2RL1, F3, FAS, FBN2, FGFR1, FKBP1B, FOSL1,
FSTL3, FXYD5, G0S2, GADD45A, GAL, GAS6, GLIPR1, GLS, GOLM1, GUK1, GZMA, GZMK, HBEGF, HSD17B2, HSPA1A, HSPB8, HSPH1, ID1, ID3, IDO1, IER3, IER5, IL13RA2, IL1B, IL32,
ITGA3, ITGA5, ITGA6, ITPR3, JMJD6, KDELR1, KLF10, KRT14, KRT17, KRT18, KRT7, KRT81, LAMA3, LAMB3, LAMC2, LAPTM4B, LGMN, LIMA1, LOXL2, MAEA, MAGEA3, MAN2A1, MAP1LC3B, MAP7, MET,
MFAP2, MICAL2, MPRIP, MT1E, MT1F, MT1G, MT1H, MT1HL1, MT2A, MYCBP, NDEL1, NFATC3, NOTCH1, NR4A1, NR4A2, NXN, ODC1, OSBPL10, OSBPL3, PAGE4, PERP, PFKP, PHLDA2, PLAU, PLEKHM1,
PLOD3, PNPLA6, PRKD2, PSMD2, PSMF1, PTPRC, PTTG1IP, PWP2, RABAC1, RALB, RBP1, RBP4, REXO2, RGS2, RHOB, RHOF, RRBP1, RUNX3, S100A2, SCG5, SDC4, SEMA3C, SERPINB7, SERPINE1, SERTAD2,
SH3BGRL3, SH3BP4, SIK1, SLC20A1, SLC2A1, SLCO4A1, SLIT2, SLPI, SMAD7, SMTN, SNAI2, SOWAHC, SPR, SST, STK10, STX1A, TAGLN, TBX3, TENM3, TENT4A, TENT5A, TFF2, TGFB1, TGFBI, TMBIM1,
TMEM70, TNC, TNFRSF10B, TNFRSF12A, TNFRSF21, TOMM34, TPBG, TSPAN13, TSPAN5, TUBA4A, UAP1, UBR4, UFM1, USP47, UTP3, WDR1, WIPF1, ZBED2, ZBTB38, ZNHIT1
